Gene set: CPC004 HCC515 24H-fluspirilen-10.0
Species: Homo sapiens
Database: Enrichr library LINCS L1000 Chem Pert
Set type: genes differentially expressed after treatment with a drug or compound
Resource: https://clue.io/

Up-regulated or higher (83):
ABL1 ACBD3 ALDH1A3 ALOX5AP AMELY APMAP ARHGAP28 ARIH1 ASGR2 ATRX BATF BCL7C BFSP1 BRCA2 CA12 CACYBP CAPN9 CBFA2T2 CCND2 CDC14B CDH3 CDK10 CDK2AP1 CEP290 CFAP45
CHRDL1 CLPX COPS7B COPS8 CR2 CRTAP CTSL CXCR4 DBI DBP DECR2 DLGAP4 DNAJC9 DSG2 ENPP1 EP400 FBXO7 FOXM1 GMFB GMNN GNB5 GNG13 HIC2 HLA-DRA HTR5A
HUNK HUS1 IDUA IFT122 IGHM INO80B INTS9 KCNK5 KLHL9 MAN2B1 MAPK1IP1L MPP3 MYCBP2 NAXD NCR1 NOTCH1 OR10J1 ORC1 OSBPL7 PGAM1 POLR2I PRKX PRPF18 RELB TAX1BP1
TBC1D1 TCEAL4 TGFB3 TXNRD1 YME1L1 ZNF93 ZRSR2 ZWINT

Down-regulated or lower (36):
- ABCC3 (ATP binding cassette subfamily C member 3)
- OPLAH (5-oxoprolinase, ATP-hydrolysing)
- CASP10 (caspase 10)
- GOLGB1 (golgin B1)
- CCZ1 (CCZ1 vacuolar protein trafficking and biogenesis associated)
- CACNA1I (calcium voltage-gated channel subunit alpha1 I)
- PRKCQ (protein kinase C theta)
- IFNA2 (interferon alpha 2)
- ARFRP1 (ARF related protein 1)
- BCAT2 (branched chain amino acid transaminase 2)
- CD81 (CD81 molecule)
- CREBBP (CREB binding lysine acetyltransferase)
- CBLB (Cbl proto-oncogene B)
- TFDP1 (transcription factor Dp-1)
- CPNE6 (copine 6)
- PPP1R17 (protein phosphatase 1 regulatory subunit 17)
- DPYD (dihydropyrimidine dehydrogenase)
- DNAJC4 (DnaJ heat shock protein family (Hsp40) member C4)
- CLN3 (CLN3 lysosomal/endosomal transmembrane protein, battenin)
- ANKRD12 (ankyrin repeat domain 12)
- SPR (sepiapterin reductase)
- CHRNA6 (cholinergic receptor nicotinic alpha 6 subunit)
- HHEX (hematopoietically expressed homeobox)
- DFFB (DNA fragmentation factor subunit beta)
- ARHGAP25 (Rho GTPase activating protein 25)
- CASKIN2 (CASK interacting protein 2)
- CRB1 (crumbs cell polarity complex component 1)
- RMC1 (regulator of MON1-CCZ1)
- HCN2 (hyperpolarization activated cyclic nucleotide gated potassium and sodium channel 2)
- EIF2D (eukaryotic translation initiation factor 2D)
- DHRS2 (dehydrogenase/reductase 2)
- EP300 (EP300 lysine acetyltransferase)
- PLCB3 (phospholipase C beta 3)
- AURKA (aurora kinase A)
- CACNB1 (calcium voltage-gated channel auxiliary subunit beta 1)
- BABAM2 (BRISC and BRCA1 A complex member 2)
